Gene list: LJP007 A375 24H-NVP-TAE226-10
Species: Homo sapiens
Database: Enrichr library LINCS L1000 Chem Pert
Set type: genes differentially expressed after treatment with a drug or compound
Resource: https://clue.io/

Up-regulated or higher (167):
UBA7, NR4A2, RHOBTB3, NUPR1, SIL1, HSD17B4, CPNE1, COLEC12, CALCOCO2, DECR1, BZW2, TENT5A, PYCARD, GOLGA8A, SLC2A10, SOD2, AMFR, TBC1D16, MUC4, DDB2, ASMTL, MTUS1, MOCOS, SYT11, LIMK2,
PLEKHA5, TPM2, ATP5MC2, PBXIP1, SLC35E2B, H2BC5, IDH1, EGFL6, RPS27L, FEZ1, GSDMB, R3HDM2, BEX1, H2BC12L, COL1A1, TFF1, CCNG1, BBS1, TMEM135, STK38L, ERBB3, GAS6, SLC25A16, CCNG2, COPS7A,
GYG2, POLD4, MEIS1, ASS1, OLFM4, ALDH3B1, ORAI3, GBP2, AGA, SCCPDH, CCND2, C1RL, RPS6KA2, HLA-DMA, MXRA5, CHAC1, WDR45, RETREG1, DAAM2, OPTN, IGBP1, PRAF2, LETMD1, ZMAT3, CASP10,
SLC67A1, SNHG32, GUSBP3, MAGED1, H2BC12, ATP9A, GSTA4, RHOV, PDCD4, ATF3, SLC35E3, TAPBPL, GOLGA8H, TIPARP, REG1A, SULF1, TST, GDF15, SLC7A11, H1-2, DYNLT3, SSPN, H2AC6, GPX2, SCD5,
FXYD3, CCDC92, SVIL, CDKN1A, LGR5, ATF4, GAS1, DDR2, RBCK1, FDXR, WDTC1, C14orf132, CEMIP, FGG, XYLT1, ACTA2, LGALS4, CD55, FOXO4, TSPAN8, YPEL5, GREM1, OPHN1, WDR13, PDGFRL,
MID1, TM7SF2, ALDH3A2, LCN2, FOXN3, BEX4, PLA2G2A, SECISBP2L, THBS2, WIPI1, SPATA20, CD99, CADPS2, CBLB, ITPRID2, DMAC2L, ETFB, IRS2, ST6GALNAC5, GABARAP, PLAGL1, MAGED2, CALCOCO1, ALDH6A1, MN1,
NEK9, ITM2C, CCPG1, CFB, MAP7, ADD3, NPDC1, SCAND1, NIPSNAP1, ASNS, APOD, IMPDH2, SULT1A1, ETS2, GOLGA8B, TPP1, LOC100272216

Down-regulated or lower (168):
MMP9, SEMA3C, EPHA2, TFRC, PTPN3, CDC6, IGHM, CCND1, KRT7, PTGDS, ENO1, CDK1, FAM3C, TXNDC9, SPC25, TNC, CDK2, ECT2, DLGAP5, KIF11, UBE2S, GINS1, GTSE1, FCN1, LSM1,
SLC29A1, YKT6, PCK1, STK17A, CD36, SNRPB, CEP55, GGH, SHCBP1, STMN1, EZH2, PAICS, DUSP2, SMC4, MELK, TUBB2A, MAD2L1, CCNC, H4C3, CDKN3, PLK1, ATAD2, CENPF, PGK1, LMNB2,
CENPU, CCNA2, TUSC3, COL4A2, DNAJB1, GZMB, ELAVL1, MCM10, RFC3, ZMYM2, PKIA, TPX2, SLC43A3, FSCN1, ASPM, CD24, SDHB, RAD23B, UBE2C, ITGAE, TGFBR2, TYMS, NCAPG, MRTO4, AQP1,
RRM2, SLCO4A1, BUB1, CCL19, CDC42, SYNCRIP, TRIP13, CENPA, SLC35F2, DNASE1L3, HSPA1A, TOP2A, CHEK1, IGL, TXN, HILPDA, PCLAF, KIF20A, ASF1B, S100A8, KIF18B, S100A2, PRG2, LMNB1, DKK1,
GINS2, MKI67, EIF4G1, HELLS, PBK, NOL11, APOBEC3B, MLLT11, DEK, RPA3, ZWINT, HSPA8, CDC20, GCLM, PGAM1, TUBB3, PRMT1, PRC1, HJURP, TMPO, CKS1B, KIF23, KIF14, SDC1, TUBB4B,
TACC1, SLC16A3, DTL, VDAC1, FOSL1, NFIB, SRSF7, HPRT1, MYBL2, POLE2, EPHA3, PODXL, SMC2, LTF, DBF4, HNRNPM, CAV1, PFKFB3, BIRC2, HSPH1, G0S2, PAX5, CDC25A, BIRC5, TTK,
CKS2, KPNA2, KCTD12, EZR, CCNB2, AURKB, NCAPD3, LPL, HMGB2, AMIGO2, MCM4, ACSL1, TUBG1, FEN1, CTSC, NR1H2, RACGAP1, TM4SF1
